Organism: Homo sapiens
Source: Harmonizome dataset CM4AI KOLF21J CRISPRi Gene Perturbation Atlas
Set type: gene perturbation
Association: gene-gene perturbation associations by differential expression of gene A following perturbation of gene B
Measurement: gene expression by RNA-seq

Increased expression (256):
FAM186A, ST6GALNAC1, R3HDML, DMRT1, RIMBP2, NPFF, ACSM1, CPB2, SVOP, SMYD1, RNF113B, CFAP157, TRIM55, OPRL1, TKTL1, CIBAR2, ZNF703, TDRD9, TMEM215, GPR12, CLDN14, SCML4, ADAM2, LOXL4, UNC45B,
CNTNAP4, SERPINA11, HES2, PRG4, NLRP3, LGALS4, AIPL1, ACVRL1, MS4A5, RPEL1, ATOH8, C2orf78, OXT, PNLDC1, PITX3, DBH, IRX1, PDC, ASCL3, POPDC2, ZNF648, OR14A2, TSSK1B, NPR3, FAM81B,
FAM9B, SLC10A6, LEKR1, OR6J1, SPDEF, MYL10, SGCA, FGF5, GPR17, RGS9BP, SPAM1, NANOS3, CD160, PDIA2, IL5, CELA3A, ZNF467, SSTR1, SLC6A3, LAX1, PVRIG, GRXCR1, SLC2A2, SBK3, SLC6A19,
MAG, INHBB, CALCA, HORMAD2, RFPL3, KRT27, PLXNB3, PECAM1, EXOC3L4, UTS2, GOLGA7B, ANKRD34A, TIMD4, ACE2, SSTR5, SSTR4, CASP5, AFM, SLC9A4, C1QL4, ELSPBP1, DSG3, PAX6, ASB10, KCNIP3,
KLHL6, VXN, LMOD2, GARIN1A, ISL2, ZCCHC12, EGR2, H2AC1, KLK3, C2CD4A, CGB7, THTPA, LCN1, C2orf66, GOLGA6B, ADAM8, ART1, TDRD10, C11orf16, CFAP107, TAAR1, CEL, LMAN1L, RASA4, LY6S-AS1,
ADAM18, LMX1A, WASH8P, EPCIP, CIMIP2C, SPMIP3, NYX, OCM, EPHA5, UBE2L5, GLYATL1B, IP6K3, LYZ, GCGR, CYP2D6, GOLGA8N, IL37, CMPK2, PTGDR, AVPR1A, ZNF726, DNAJC22, MAGEB17, ELFN2, DOC2B,
SLITRK6, RNF224, TAS2R60, WT1, PF4V1, TGM4, TMPRSS13, PSMA8, C4BPA, ATP6V0D2, DUOXA1, GBA3, SPATS1, DIPK2B, RGS11, CCL27, OR56A4, NXNL1, ZNF541, PLPP4, CSTA, SPZ1, SMIM40, FATE1, FNDC1,
VAX1, CARNS1, CAV2, ANGPTL4, BCAS1, TSNAX, ADIPOR2, CREG2, MAMDC4, CCDC152, TNS1-AS1, P2RY8, ADGB, FNDC11, GLRB, HIP1R, SPMIP7, PPP3CC, SUMF1, RNF144A, CDC20B, NTF4, HAS3, MTMR1, COA7,
NUDT21, IL34, GDA, SERPINB4, ATP6V0A4, EMILIN1, JAGN1, PPFIBP1, AKAP12, USP6, SORCS2, CDH11, ABCF1, PROM1, ANKFN1, MMRN2, SOCS2, SNX9, KCNK6, FNBP1L, STK4, MCM4, FAM110C, ETAA1, RASAL2,
ARHGEF38, FAM43B, COA4, VEGFA, WDR36, GYPB, USP19, DRC1, IGF2BP2, STKLD1, ZNF227, SSU72, GJC1, SIPA1L3, HSF2BP, YIPF2, RAE1, SKAP2, ATG5, ZNF350, U2AF1, EPC2, MARCHF3, KLHL11, RFNG,
PIGS, SLC38A9, FZD2, ZNF277, ZC3HC1, RAPGEF1

Decreased expression (132):
- LIPT2-AS1 (LIPT2 antisense RNA 1)
- CIITA (class II major histocompatibility complex transactivator)
- IL17D (interleukin 17D)
- NOS2 (nitric oxide synthase 2)
- KCNK7 (potassium two pore domain channel subfamily K member 7)
- CYP3A43 (cytochrome P450 family 3 subfamily A member 43)
- AGTR1 (angiotensin II receptor type 1)
- ABCC9 (ATP binding cassette subfamily C member 9)
- LCNL1 (lipocalin like 1)
- C19orf38 (chromosome 19 open reading frame 38)
- SNAI2 (snail family transcriptional repressor 2)
- NXPH4 (neurexophilin 4)
- PCDHGB2 (protocadherin gamma subfamily B, 2)
- CRB1 (crumbs cell polarity complex component 1)
- GJB3 (gap junction protein beta 3)
- CELA2B (chymotrypsin like elastase 2B)
- SYCP3 (synaptonemal complex protein 3)
- PRAM1 (PML-RARA regulated adaptor molecule 1)
- AMER2 (APC membrane recruitment protein 2)
- PALD1 (phosphatase domain containing paladin 1)
- MESP1 (mesoderm posterior bHLH transcription factor 1)
- C17orf78 (chromosome 17 open reading frame 78)
- MUCL3 (mucin like 3)
- PLAAT4 (phospholipase A and acyltransferase 4)
- GAD1 (glutamate decarboxylase 1)
- CCN3 (cellular communication network factor 3)
- H2BC1 (H2B clustered histone 1)
- YIPF7 (Yip1 domain family member 7)
- CD1D (CD1d molecule)
- PAPOLB (poly(A) polymerase beta)
- HAL (histidine ammonia-lyase)
- LECT2 (leukocyte cell derived chemotaxin 2)
- SDR42E2 (short chain dehydrogenase/reductase family 42E, member 2)
- MYO15A (myosin XVA)
- VAV1 (vav guanine nucleotide exchange factor 1)
- RNF39 (ring finger protein 39)
- PRDM16 (PR/SET domain 16)
- TFPI (tissue factor pathway inhibitor)
- KIAA2012 (KIAA2012)
- HHIPL1 (HHIP like 1)
- A2M (alpha-2-macroglobulin)
- FAAP24 (FA core complex associated protein 24)
- CLMN (calmin)
- SNX24 (sorting nexin 24)
- HBQ1 (hemoglobin subunit theta 1)
- DNAJB7 (DnaJ heat shock protein family (Hsp40) member B7)
- FGF23 (fibroblast growth factor 23)
- ACTL8 (actin like 8)
- POLR1D (RNA polymerase I and III subunit D)
- SEC14L4 (SEC14 like lipid binding 4)
- POLR2E (RNA polymerase II, I and III subunit E)
- CORO1A (coronin 1A)
- SNRPE (small nuclear ribonucleoprotein polypeptide E)
- ZSCAN22 (zinc finger and SCAN domain containing 22)
- ARL6IP5 (ARF like GTPase 6 interacting protein 5)
- REEP1 (receptor accessory protein 1)
- OCEL1 (occludin/ELL domain containing 1)
- MPPE1 (metallophosphoesterase 1)
- MTHFD2L (methylenetetrahydrofolate dehydrogenase (NADP+ dependent) 2 like)
- SLC10A1 (solute carrier family 10 member 1)
- CPEB2 (cytoplasmic polyadenylation element binding protein 2)
- CNGA4 (cyclic nucleotide gated channel subunit alpha 4)
- KIF18B (kinesin family member 18B)
- RPL18 (ribosomal protein L18)
- BASP1 (brain abundant membrane attached signal protein 1)
- MMD (monocyte to macrophage differentiation associated)
- NODAL (nodal growth differentiation factor)
- PLPPR5 (phospholipid phosphatase related 5)
- NUP62CL (nucleoporin 62 C-terminal like)
- ZWINT (ZW10 interacting kinetochore protein)
- RNF7 (ring finger protein 7)
- FAXDC2 (fatty acid hydroxylase domain containing 2)
- VILL (villin like)
- TBC1D10A (TBC1 domain family member 10A)
- CENATAC (centrosomal AT-AC splicing factor)
- RPL10A (ribosomal protein L10a)
- YIPF3 (Yip1 domain family member 3)
- CASP2 (caspase 2)
- CSTF3 (cleavage stimulation factor subunit 3)
- RPUSD2 (RNA pseudouridine synthase domain containing 2)
- ZSCAN30 (zinc finger and SCAN domain containing 30)
- CD9 (CD9 molecule)
- IK (IK cytokine)
- XKRX (XK related X-linked)
- CHMP5 (charged multivesicular body protein 5)
- MTMR6 (myotubularin related protein 6)
- PPP1R1A (protein phosphatase 1 regulatory inhibitor subunit 1A)
- METAP2 (methionyl aminopeptidase 2)
- GABRB2 (gamma-aminobutyric acid type A receptor subunit beta2)
- DGKH (diacylglycerol kinase eta)
- SNRPD3 (small nuclear ribonucleoprotein D3 polypeptide)
- EVI2A (ecotropic viral integration site 2A)
- LCTL (lactase like)
- PTOV1 (PTOV1 extended AT-hook containing adaptor protein)
- CCDC177 (coiled-coil domain containing 177)
- MGST3 (microsomal glutathione S-transferase 3)
- SNRPD1 (small nuclear ribonucleoprotein D1 polypeptide)
- NDUFA2 (NADH:ubiquinone oxidoreductase subunit A2)
- FAM86B1 (family with sequence similarity 86 member B1 (gene/pseudogene))
- SDHAF1 (succinate dehydrogenase complex assembly factor 1)
- ZDHHC17 (zDHHC palmitoyltransferase 17)
- SNRPF (small nuclear ribonucleoprotein polypeptide F)
- TBC1D9B (TBC1 domain family member 9B)
- FKBP15 (FKBP prolyl isomerase family member 15)
- UBE2D4 (ubiquitin conjugating enzyme E2 D4)
- TOP2B (DNA topoisomerase II beta)
- PLS3 (plastin 3)
- RPL37A (ribosomal protein L37a)
- RUSC1 (RUN and SH3 domain containing 1)
- MRFAP1L1 (Morf4 family associated protein 1 like 1)
- ART3 (ADP-ribosyltransferase 3 (inactive))
- TM4SF18 (transmembrane 4 L six family member 18)
- FXN (frataxin)
- COX16 (cytochrome c oxidase assembly factor COX16)
- DHRS3 (dehydrogenase/reductase 3)
- SYPL1 (synaptophysin like 1)
- HMG20B (high mobility group 20B)
- SSPN (sarcospan)
- TMCC1 (transmembrane and coiled-coil domain family 1)
- KRT8 (keratin 8)
- ZNF407 (zinc finger protein 407)
- DUSP5 (dual specificity phosphatase 5)
- KRT18 (keratin 18)
- SLC14A2 (solute carrier family 14 member 2)
- VWCE (von Willebrand factor C and EGF domains)
- RXFP1 (relaxin family peptide receptor 1)
- FSD2 (fibronectin type III and SPRY domain containing 2)
- LSM14A (LSM14A mRNA processing body assembly factor)
- SMIM29 (small integral membrane protein 29)
- NTS (neurotensin)
- B3GNT5 (UDP-GlcNAc:betaGal beta-1,3-N-acetylglucosaminyltransferase 5)
- CYTH2 (cytohesin 2)

Gene list: SETD7
SET domain containing (lysine methyltransferase) 7.  (NCBI Entrez Gene Database, 80854)
